Organism: Homo sapiens
Source: Harmonizome dataset LINCS L1000 CMAP CRISPR Knockout Consensus Signatures
Set type: gene perturbation
Association: gene-gene associations by differential expression of gene A following perturbation of gene B
Measurement: gene expression by L1000 assay

Increased expression (249):
USP7 RPS4Y1 TPSAB1 LTF CEBPA CDC42EP3 HBB NEFH TGFBI DACH1 GLOD4 PAK1 GRIA2 FGFR1 EIF1AY ARG1 PCP4 LEF1 KDM5D STK10 LGR5 IFI6 AMACR MSMB CPA3
IFI27 QPCT FAM171A1 HERC6 CFB EPHB2 TFF3 LCN2 LY86 MLPH EMP3 IRF9 CST3 STK38L SYT1 CELSR1 LGALS9 CRYM TM9SF3 TARP FCN1 ALDH3A1 SERPINA1 GSAP ALCAM
CRYBG1 SLC44A4 OLFM4 WNT5A MAD1L1 SLC39A8 ANXA4 FCER1A JCHAIN ASRGL1 ARHGEF12 AKR1C3 SERINC5 RNASE6 NME4 TYRP1 SCGB1D2 SCGB2A1 FGR CTSH LORICRIN EXPH5 STEAP1 SCGB1A1 NKX3-1
PIK3R1 RAI14 AQP9 MSLN CYP1B1 HIGD2A SORBS2 GSTP1 GRWD1 SERPINE2 SDC1 RNF43 ACP3 WFDC2 IL20RA PUF60 TMEM106B PERP SPCS3 CEMIP ABCA12 AHNAK2 PYCARD OGDH C1R
TAPBP TCN1 SORD CCL20 CXCR4 SLC22A3 USP18 DSC1 PID1 MFHAS1 LST1 SPOCK1 TPPP3 EMX2 LTBP1 ELOVL4 GJB1 IFIT5 IFIT1 COL7A1 TBPL1 ALDH2 SGMS1 MINPP1 P4HTM
HERC5 MUC5B CCL5 IGFBP2 TXNIP PSMB8 MX1 DSG1 CD48 RNASE2 TOR3A KRT1 SLC30A1 ENC1 MYB CLCA2 CYB5A PIR SLC25A11 KRT6A GSTO1 PI3 RAPSN CLGN GLUD1
SPR IGF1 SNHG32 S100A12 PDZRN3 EMP2 TP53TG1 AOC1 RGS10 STAT1 MIPEP LRIF1 MFAP3L RDH11 DDX11 DYNC1LI1 CSTA TMC5 EFNB2 DPM3 ROBO1 PPM1H POF1B ACOT9 KCNQ1
PCCA IFIH1 ESR1 GLB1L2 DDX60 VOPP1 KLK11 TFPT GRN FIS1 LCK MYCL LCE2B NOTCH2 MGAT2 APLP2 BTG1 GGH GCLC RTN1 LAGE3 IL7R MYO1C MX2 SRD5A1
SPON2 KLK2 THY1 PTGES EIF2AK2 CCR2 GREM1 CENPU AGA MARCKS ECM2 SATB2 CTSK CEP15 CD1E AP5M1 APOC1 NQO1 PTPRN2 PLEKHA5 SLCO1B3 SLC26A2 ATP6V0D1 MAGED1 FAS
CES1 SELL ARPC4 CREB3L1 EPHX1 IFT27 EIF4E DPEP1 RNF167 MBL2 MRPS2 CALML4 CASP8 GRB14 HMG20B HP CYP4F3 RPS5 AGR2 FGFR3 DNMBP THAP12 RLIG1 GPER1

Decreased expression (249):
KRT19, TIMM22, PEG3, XIC, GOLGA8A, RBM34, KRT7, PLAAT3, FN1, PEG10, DLK1, SIRT3, JMJD6, ASPH, SNHG14, PXDN, MAGEA3, ARPP19, KLF6, EFHD1, PPARG, AMIGO2, GBP2, SFRP1, RGS5,
CPE, POLG2, FST, NLRP2, PROM1, ADGRG6, WSB1, POSTN, CRYAB, H1-2, GAS1, HSP90AA1, DDX21, RGCC, PTK2, CTSZ, SPRR3, TM4SF1, BMP2, ARMCX3, CAPRIN1, LIMCH1, HACD3, TFRC, RNF128,
PTHLH, CD40, MTUS1, RAB11FIP1, EIF4G1, LEPROT, HMBOX1, SOWAHC, PCLAF, JPT1, ZNF83, VNN1, SERPINB1, PLIN2, ZBTB35, EIF5B, EIF5, IFRD2, KPNB1, PFKFB3, TRAM1, TCP1, RHOBTB3, ZBTB16, PCSK5,
MCM2, NCK1, ST3GAL1, SOBP, PDE4B, NFIB, TFPI2, HHEX, TMEM135, ZBED2, RASSF2, VSIG4, PDZD2, ZNF665, DHRS2, AREG, VAMP8, ANXA1, PRNP, PLCXD1, ATAD2, FHL1, LIMA1, CDC42, CDV3,
DNAJA1, MEX3D, RNF24, CAMK2N1, RBPMS, KRT18, ARFGEF1, IPO7, ITM2A, GSTM3, EHD3, SGCE, EFNA1, CX3CL1, UBR5, MAFF, F3, ZNF160, FXR1, LDHB, WEE1, MBOAT7, CXCL9, MN1, FBN2,
LCP1, ZNF331, PSMA1, KPNA2, MXRA7, EPS8L2, TRAK1, CALR, SERPINA3, EFEMP1, RABGGTB, LASP1, PLEKHM1, ELOC, ID3, CLDN7, PDK4, TPM4, GABRE, TGFBR3, COL1A2, NBPF10, ZNF654, HSP90B1, CEACAM1,
MAGEA12, BPNT2, MAFG, SPINK2, SLC35G2, EIF4G2, CDKN2C, ID1, TGFBR2, SIK1, PNN, PTGER4, MAMLD1, ANKRD11, HNRNPDL, SMARCA1, THBS4, ADM, CITED2, GPC3, FNDC3B, GUSBP3, CDA, RGS16, THOC2,
CTNND1, ZSCAN18, DKK1, CEP63, SYNM, PLIN1, RNF19A, POLR2D, TMT1A, NKTR, ANXA10, SOD2, STX3, WASF2, ZFHX4, HSPD1, ADIRF, CD164, LSM5, DCHS1, PRKAR2B, PIP, KRT13, TYMS, ARHGDIB,
WASHC5, INSR, ASS1, TMCC1, PDIA3, MYO5C, ANXA3, RANBP9, SDC4, ZNF281, ETS1, MAPT, MGP, BTG3, TENT4A, MMP2, SAMD4A, LDOC1, LDLR, HSPA5, LRRFIP1, CIDEC, GDPD3, KRT17, COPB1,
SEMA3G, KLF7, ZNF721, USP32P2, PDE8A, RIC8A, WWC3, CHD4, MCL1, IL1RAP, CBX6, OSBPL10, PPP1R1A, TACC1, PPP1R16B, ASAP1, AIM2, HDGFL3, MLLT10, RTN2, GTF2H2B, U2SURP, TSC22D2, CXCL13

Set: RPP40
ribonuclease P/MRP 40kDa subunit.  (NCBI Entrez Gene Database, 10799)
Link: https://ncbi.nlm.nih.gov/gene/10799
